PRKDC knockdown 96h MCF7
Homo sapiens, Enrichr library L1000 Kinase and GPCR Perturbations

Set type: genes differentially expressed after knockdown, knockout, mutation or overexpression of the named gene
Resource: https://clue.io/

Up-regulated or higher (300):
AANAT, ABCB6, ACAP1, ACHE, ACVR1B, ADCY2, AHCYL2, AIPL1, ALMS1, ALX3, ANKRD40CL, ARL2BP, ARMCX4, ARPIN, ATG4A, ATP2B3, ATXN8OS, AVPR1A, B3GALT1, BNIP1, BORCS6, C1orf50, CA5B, CABP5, CACNA1G,
CACNA1I, CAMKV, CASP10, CCDC71, CCDC9, CCT8L2, CD68, CDH8, CDH9, CER1, CHAT, CHRNA6, CHRNB3, CHRNE, CLCN4, CLDN6, CLIC2, CLN8, CNPY4, CNTN2, CRACDL, CRCP, CRHR1, CRYBB1, CTAGE1,
CTAGE11P, CYCS, DGCR6L, DKFZP434C153, DLG4, DLGAP1, DOHH, DRC11, DRD1, DRD2, EDA, ELOA2, EML2, EMX1, ENTREP2, EPB41L5, EPN1, EPO, ESRRB, EXOC6B, EXOSC1, FAM135A, FAM204A, FEM1B, FGF16,
FGF18, FGF22, FKBP6, FMO6P, FOXH1, FRAS1, FUT5, FZD5, GABRQ, GABRR2, GBX1, GCNT4, GHSR, GNRHR, GP9, GPATCH4, GPR157, GPR21, GPR75, GPX5, GRIN1, GRIN2A, GRK1, GRM6, GRTP1,
GUCA1A, GUCY2D, H2AC15, H2BC11, H2BC13, H2BC3, H4C7, HCG4B, HESX1, HOXD12, HPSE2, HR44, HRH4, HSD17B14, HUNK, IDH1, IGHG1, IGHV5-78, IL10, IL2, IL22, IL3, IL5RA, IL9, IMPG2,
INF2, IQSEC2, ITPKA, JPH3, KALRN, KCNA10, KCNA4, KCNJ4, KCNJ5, KIAA1654, KIF25-AS1, KLHL25, KLHL35, KRTAP5-9, LCOR, LGALS14, LINC00588, LINC01587, LINC02249, LOC100129648, LOC100130354, LOC441204, LOC729164, LPCAT3, LY6H,
MAGEB3, MAGEL2, MAGOH2P, MAP2K7, MAPKAPK5-AS1, MATN1, MCF2L2, MEAK7, MED27, MIF, MIP, MLNR, MORC1, MORF4L1, MORF4L2, MPL, MR1, MROH7, MRPS18C, MSC, MTHFSD, MYO15A, NDUFAF5, NEU2, NIN,
NOP14-AS1, NOX3, NPAP1, NPFFR1, NPHS1, NPVF, NR5A1, NSUN7, NTSR2, NUDT7, NYX, OCM2, OGFOD2, OPRL1, OR10H2, OR11A1, OR12D3, OR2B2, OR2J2, OR7A10, OR7A17, OR7C1, OR7E19P, OSBPL10, OSGIN2,
P2RX2, PARD6B, PAX3, PCDHA10, PCDHGB5, PDE1B, PDYN, PDZD7, PEX16, PHF20, PHLDA3, PKDREJ, PLAA, PLAAT2, PLCB3, PLCH1, PLK3, PMFBP1, POLL, POU6F1, PPP2R2B, PREX2, PRKACG, PRMT8, PSG11,
PTGDR2, QPCTL, R3HCC1L, RAB1A, RAVER2, RBM34, RENBP, RFPL1S, RGS12, RMND5B, RPL29, RPL35, SAA3P, SACK1E, SCAND2P, SCN2B, SDK2, SEC14L5, SEMA7A, SH3BP2, SHOX, SIGLEC8, SIRT4, SLC19A4P, SLC1A7,
SLC38A7, SLC49A3, SLC50A1, SLC66A3, SLC9A5, SNAPC5, SNTG2, SPIN2A, SPTBN4, SRC, SSX3, STOML1, SUGP1, SULT1A2, SYT13, TAAR2, TAAR5, TAS2R7, TBC1D22A, TBX4, TEX15, TFAP4, THAP9, THRB, TIAM2,
TPT1, TRAF3IP2, TRGV5, TRIM10, TRPV5, TTC22, TTC38, TULP1, UBE2A, UBE3A, UBOX5, USP29, VAC14, VDAC1, VPS33A, VPS50, VPS53, VPS9D1, VRTN, ZNF221, ZNF44, ZNF518A, ZNF562, ZNF614, ZXDB

Down-regulated or lower (300):
IFNA6, IL21, THPO, SNTB2, NRIP2, MPPE1, USP22, ZNF696, RFC1, MAGEC3, ZNF407, KDM5A, MYOC, CSNK1G3, RC3H2, EFCAB11, FGF23, MYCBP, AK2, LAMA4, KIR2DS5, GART, ADAMTS7, MRE11, DNAH17,
CCL27, HTR6, NAG18, SPDEF, ADRB1, DAB1, TMEM109, PCBD1, CGREF1, ABCC8, ACLY, HMGB1, BRCA2, SOS2, SLC22A7, CDON, POLG, IL9R, COL19A1, MBTPS2, WDR4, SLC25A6, INSRR, KIF2C, CACTIN,
VCPIP1, URB1, CYP2U1, CDK12, TGM5, TMEM39B, BUB1, KIF15, SFT2D2, LOC51145, PTPRB, ZNF235, KCTD2, H2BC15, POLA2, NOVA2, GRM8, MFAP3, IL16, QSER1, PTGDR, CROCC, XIST, EIF3E, H4C13,
CDC25C, STX17, IFNA8, PPIF, ZNF355P, MTRF1L, PRAMEF11, RPL28, NR2C2, GPR50, CELSR1, TADA2A, ST7L, CYP4A22, RIF1, CHAF1B, PCSK6, CPNE7, GP6, FRS3, DOCK5, TLE3, HOXB8, PRDM10, UNC93A,
ELP6, KIR2DL4, UFSP2, TMF1, PDE4D, MAN1A2, PLEKHG3, SNRK, TBX5, FLT4, KRT19, SMG7-AS1, TUBGCP2, BUD31, LDHA, PTTG2, RPL24, MTA1, TBX1, SMC2, NCR1, TRAIP, XPNPEP1, KIR3DX1, MTCL2,
BUB3, NOD2, ARMC7, MLL4, MYLK3, CCDC15, PIGO, GLRA1, SEC14L1, OXA1L, VAMP7, NFYA, PHF2, EXOG, SYDE1, CREB3L2, AFF3, IPO5, ID2B, DRD3, ASB7, GRK2, HSPA1L, TGFB2, STIL,
RECQL4, SUMO4, TFDP1, ARHGAP26, GABPA, TCP10L3, ZFP64, PRODH2, TREH, RPL3, MTMR8, PTPN12, NUP85, TMEM94, ADAM19, TRBV10-2, DDR1-DT, CXCR6, SART1, TAS2R14, TRPC7, MTMR1, DENND6B, WASHC5, ANK1,
ZNF234, MYC, GPR4, MXD3, KIR3DL3, BMP8A, ZNF324B, RBMY2FP, GAN, ELAC1, PDGFB, GRIN2C, ZNF41, MYEF2, MRPS2, LOC57399, MED20, PRKG2, KCNK7, DOCK9, CPNE3, CEP97, FAM224A, ZNF197, SYPL1,
NONO, LIMD1, HNRNPM, BMP1, TBC1D1, LOC400084, NUP214, BCORL1, ZNF408, AQP2, KIF4A, PTEN, ZNF45, TSPY1, ITFG2, KRT18, TBL1Y, COQ3, PCDHGB6, PMS2P2, L2HGDH, IFT25, CD8B, TMX1, FAM86C1P,
MAP4K5, FLJ11292, RNF31, PDE11A, HTR7P1, CEP295, CBX2, CARD10, POU2F3, CPN1, MMP16, INCENP, TEX13A, LOC441601, CD6, SOX21, BTG4, PAXBP1, CXCR3, ADARB1, MAPK14, LOC100131298, RAMP2, RPS3A, ZSCAN32,
KANK3, LMAN2, CTRC, C14ORF56, GBX2, ODF2, BRD3OS, NECTIN1, KCNAB3, CZIB, CNGB3, LFNG, MOS, NT5C, ANKS1B, PKLR, ABCA6, ADCY10, MTERF1, ADAMTS8, POLQ, NPRL2, ZNF473, TSPAN9, NEDD4,
HNRNPD, CDK5RAP2, ADAM20, PRPF31, CASR, TRIM3, HOXA2, KCNQ4, BTC, OR7E87P, ANKRD36BP2, SOX14, TBC1D29P, MTNR1A, PTTG3P, RPS14, SMARCE1, DGKE, FAF2, IL17A, LMAN1L, KIR3DS1, GSTT4, SLC25A3, ERC2-IT1
